CPC014 A549 24H-s1205-10.0
Homo sapiens, Enrichr library LINCS L1000 Chem Pert

Set type: genes differentially expressed after treatment with a drug or compound
Resource: https://clue.io/

Up-regulated or higher (98):
- WFDC8 (WAP four-disulfide core domain 8)
- NPM1 (nucleophosmin 1)
- APOOL (apolipoprotein O like)
- RENBP (renin binding protein)
- TCF3 (transcription factor 3)
- TAF6 (TATA-box binding protein associated factor 6)
- PRAMEF11 (PRAME family member 11)
- PPIA (peptidylprolyl isomerase A)
- LDHA (lactate dehydrogenase A)
- ZNF329 (zinc finger protein 329)
- SHTN1 (shootin 1)
- COCH (cochlin)
- ZKSCAN4 (zinc finger with KRAB and SCAN domains 4)
- NRG1 (neuregulin 1)
- ATOSB (atos homolog B)
- EID1 (EP300 interacting inhibitor of differentiation 1)
- IDH3A (isocitrate dehydrogenase (NAD(+)) 3 catalytic subunit alpha)
- LPCAT4 (lysophosphatidylcholine acyltransferase 4)
- NAV2 (neuron navigator 2)
- ANAPC5 (anaphase promoting complex subunit 5)
- HUNK (hormonally up-regulated Neu-associated kinase)
- RAB3GAP2 (RAB3 GTPase activating non-catalytic protein subunit 2)
- WDR59 (WD repeat domain 59)
- P2RY2 (purinergic receptor P2Y2)
- IQGAP1 (IQ motif containing GTPase activating protein 1)
- LMO4 (LIM domain only 4)
- NPTN (neuroplastin)
- NRSN2 (neurensin 2)
- NPAS2 (neuronal PAS domain protein 2)
- TM4SF1 (transmembrane 4 L six family member 1)
- AGER (advanced glycosylation end-product specific receptor)
- PNOC (prepronociceptin)
- KCNMA1 (potassium calcium-activated channel subfamily M alpha 1)
- ATXN2L (ataxin 2 like)
- TCF12 (transcription factor 12)
- CCL17 (C-C motif chemokine ligand 17)
- CYP2A7P1 (cytochrome P450 family 2 subfamily A member 7 pseudogene 1)
- ITIH4 (inter-alpha-trypsin inhibitor heavy chain 4)
- ICA1 (islet cell autoantigen 1)
- HNRNPL (heterogeneous nuclear ribonucleoprotein L)
- PRNP (prion protein (Kanno blood group))
- KDM6A (lysine demethylase 6A)
- ASMTL (acetylserotonin O-methyltransferase like)
- ARHGAP19 (Rho GTPase activating protein 19)
- JUN (Jun proto-oncogene, AP-1 transcription factor subunit)
- NRP1 (neuropilin 1)
- PMEPA1 (prostate transmembrane protein, androgen induced 1)
- CDC14A (cell division cycle 14A)
- KRIT1 (KRIT1 ankyrin repeat containing)
- TANC2 (tetratricopeptide repeat, ankyrin repeat and coiled-coil containing 2)
- KAT8 (lysine acetyltransferase 8)
- QKI (QKI, KH domain containing RNA binding)
- WSB1 (WD repeat and SOCS box containing 1)
- ZNF407 (zinc finger protein 407)
- PBX1 (PBX homeobox 1)
- DPT (dermatopontin)
- IGF2R (insulin like growth factor 2 receptor)
- NOX4 (NADPH oxidase 4)
- TALDO1 (transaldolase 1)
- IGHM (immunoglobulin heavy constant mu)
- NR4A3 (nuclear receptor subfamily 4 group A member 3)
- KIF22 (kinesin family member 22)
- TMEM106C (transmembrane protein 106C)
- AFF1 (ALF transcription elongation factor 1)
- PRDM9 (PR/SET domain 9)
- HTT (huntingtin)
- SEC63 (SEC63 protein translocation regulator)
- LIMK2 (LIM domain kinase 2)
- IFNW1 (interferon omega 1)
- UCP3 (uncoupling protein 3)
- AMACR (alpha-methylacyl-CoA racemase)
- ADAMTS8 (ADAM metallopeptidase with thrombospondin type 1 motif 8)
- DNM1L (dynamin 1L)
- NFIB (nuclear factor I B)
- XK (X-linked Kx blood group antigen, Kell and VPS13A binding protein)
- PTGDR (prostaglandin D2 receptor)
- ITPR1 (inositol 1,4,5-trisphosphate receptor type 1)
- TCP10L3 (t-complex 10 like 3 (pseudogene))
- PTMA (prothymosin alpha)
- MSX1 (msh homeobox 1)
- NRTN (neurturin)
- FERMT2 (FERM domain containing kindlin 2)
- BTF3P11 (basic transcription factor 3 pseudogene 11)
- DNAJC6 (DnaJ heat shock protein family (Hsp40) member C6)
- NEU2 (neuraminidase 2)
- NPY (neuropeptide Y)
- IL22RA1 (interleukin 22 receptor subunit alpha 1)
- LAMP2 (lysosome associated membrane protein 2)
- HNRNPA3 (heterogeneous nuclear ribonucleoprotein A3)
- HACL2 (2-hydroxyacyl-CoA lyase 2)
- ALG12 (ALG12 alpha-1,6-mannosyltransferase)
- MAP4K5 (mitogen-activated protein kinase kinase kinase kinase 5)
- HUS1 (HUS1 checkpoint clamp component)
- PCMT1 (protein-L-isoaspartate (D-aspartate) O-methyltransferase)
- PRDM5 (PR/SET domain 5)
- PPFIBP2 (PPFIB scaffold protein 2)
- TEAD3 (TEA domain transcription factor 3)
- MAPKBP1 (mitogen-activated protein kinase binding protein 1)

Down-regulated or lower (144):
- GNA11 (G protein subunit alpha 11)
- EIF1AX (eukaryotic translation initiation factor 1A X-linked)
- CCND3 (cyclin D3)
- CASKIN2 (CASK interacting protein 2)
- PTK2B (protein tyrosine kinase 2 beta)
- EXOC3 (exocyst complex component 3)
- SH3BP5 (SH3 domain binding protein 5)
- BGN (biglycan)
- DSP (desmoplakin)
- PSMD2 (proteasome 26S subunit ubiquitin receptor, non-ATPase 2)
- HRH4 (histamine receptor H4)
- APOB (apolipoprotein B)
- ARMH3 (armadillo like helical domain containing 3)
- CREBL2 (cAMP responsive element binding protein like 2)
- IARS2 (isoleucyl-tRNA synthetase 2, mitochondrial)
- HROB (homologous recombination factor with OB-fold)
- APPBP2 (amyloid beta precursor protein binding protein 2)
- C8A (complement C8 alpha chain)
- HSPH1 (heat shock protein family H (Hsp110) member 1)
- CHMP6 (charged multivesicular body protein 6)
- EIF4E2 (eukaryotic translation initiation factor 4E family member 2)
- GLI2 (GLI family zinc finger 2)
- FOXA2 (forkhead box A2)
- CYP7B1 (cytochrome P450 family 7 subfamily B member 1)
- CYP3A5 (cytochrome P450 family 3 subfamily A member 5)
- F11R (F11 receptor)
- HLTF (helicase like transcription factor)
- BRCA2 (BRCA2 DNA repair associated)
- GRB10 (growth factor receptor bound protein 10)
- STAT5B (signal transducer and activator of transcription 5B)
- CASP3 (caspase 3)
- FKBP4 (FKBP prolyl isomerase 4)
- COL10A1 (collagen type X alpha 1 chain)
- ARPC2 (actin related protein 2/3 complex subunit 2)
- PHGDH (phosphoglycerate dehydrogenase)
- ARPP19 (cAMP regulated phosphoprotein 19)
- B4GALT3 (beta-1,4-galactosyltransferase 3)
- ARHGAP32 (Rho GTPase activating protein 32)
- CORO1A (coronin 1A)
- CD8B (CD8 subunit beta)
- APOD (apolipoprotein D)
- CNOT4 (CCR4-NOT transcription complex subunit 4)
- ASH1L (ASH1 like histone lysine methyltransferase)
- TIMP2 (TIMP metallopeptidase inhibitor 2)
- AP3S2 (adaptor related protein complex 3 subunit sigma 2)
- DFFA (DNA fragmentation factor subunit alpha)
- FGFR2 (fibroblast growth factor receptor 2)
- PAPPA2 (pappalysin 2)
- CYP1A1 (cytochrome P450 family 1 subfamily A member 1)
- ADCY1 (adenylate cyclase 1)
- CBFB (core-binding factor subunit beta)
- ABLIM1 (actin binding LIM protein 1)
- CEP135 (centrosomal protein 135)
- CRB1 (crumbs cell polarity complex component 1)
- ACO2 (aconitase 2)
- SKIC2 (SKI2 subunit of superkiller complex)
- IQGAP1 (IQ motif containing GTPase activating protein 1)
- LST1 (leukocyte specific transcript 1)
- JMJD6 (jumonji domain containing 6, arginine demethylase and lysine hydroxylase)
- B3GALT1 (beta-1,3-galactosyltransferase 1)
- BMS1 (BMS1 ribosome biogenesis factor)
- CALML5 (calmodulin like 5)
- OXCT1 (3-oxoacid CoA-transferase 1)
- METRN (meteorin, glial cell differentiation regulator)
- CARMIL1 (capping protein regulator and myosin 1 linker 1)
- ANKRD10 (ankyrin repeat domain 10)
- DAXX (death domain associated protein)
- FBXO11 (F-box protein 11)
- RHOV (ras homolog family member V)
- MELK (maternal embryonic leucine zipper kinase)
- COPB2 (coat protein complex I subunit beta 2)
- ARHGAP25 (Rho GTPase activating protein 25)
- CENPI (centromere protein I)
- HTR3B (5-hydroxytryptamine receptor 3B)
- GTF2E2 (general transcription factor IIE subunit 2)
- CD84 (CD84 molecule)
- ACKR5 (atypical chemokine receptor 5)
- ABCA6 (ATP binding cassette subfamily A member 6)
- EHD1 (EH domain containing 1)
- CD86 (CD86 molecule)
- HEG1 (heart development protein with EGF like domains 1)
- CCL19 (C-C motif chemokine ligand 19)
- HMG20B (high mobility group 20B)
- SHB (SH2 domain containing adaptor protein B)
- ADH5 (alcohol dehydrogenase 5 (class III), chi polypeptide)
- ATP6V1D (ATPase H+ transporting V1 subunit D)
- LRP10 (LDL receptor related protein 10)
- ABCA5 (ATP binding cassette subfamily A member 5)
- APEH (acylaminoacyl-peptide hydrolase)
- BHLHE40 (basic helix-loop-helix family member e40)
- BTC (betacellulin)
- ABCF1 (ATP binding cassette subfamily F member 1)
- HAND2 (heart and neural crest derivatives expressed 2)
- ATXN10 (ataxin 10)
- ELK4 (ETS transcription factor ELK4)
- ASMT (acetylserotonin O-methyltransferase)
- FDFT1 (farnesyl-diphosphate farnesyltransferase 1)
- AURKA (aurora kinase A)
- COL9A2 (collagen type IX alpha 2 chain)
- SCP2 (sterol carrier protein 2)
- GPR65 (G protein-coupled receptor 65)
- NGRN (neugrin, neurite outgrowth associated)
- HLF (HLF transcription factor, PAR bZIP family member)
- GABRA4 (gamma-aminobutyric acid type A receptor subunit alpha4)
- CCDC40 (coiled-coil domain 40 molecular ruler complex subunit)
- CAPRIN1 (cell cycle associated protein 1)
- CACNA1I (calcium voltage-gated channel subunit alpha1 I)
- CCDC33 (coiled-coil domain containing 33)
- ACACB (acetyl-CoA carboxylase beta)
- RAC2 (Rac family small GTPase 2)
- TASOR2 (transcription activation suppressor family member 2)
- DDX19A (DEAD-box helicase 19A)
- SLC25A14 (solute carrier family 25 member 14)
- COPS8 (COP9 signalosome subunit 8)
- EDNRB (endothelin receptor type B)
- ESS2 (ess-2 spliceosome associated protein)
- CHD3 (chromodomain helicase DNA binding protein 3)
- GOLGB1 (golgin B1)
- HEBP1 (heme binding protein 1)
- KLHL21 (kelch like family member 21)
- MAP4K4 (mitogen-activated protein kinase kinase kinase kinase 4)
- ANKRA2 (ankyrin repeat family A member 2)
- AMACR (alpha-methylacyl-CoA racemase)
- SMNDC1 (survival motor neuron domain containing 1)
- POP4 (POP4 ribonuclease P/MRP subunit)
- RAB27A (RAB27A, member RAS oncogene family)
- APOC4 (apolipoprotein C4)
- ATXN7L1 (ataxin 7 like 1)
- CELF2 (CUGBP Elav-like family member 2)
- BTG3 (BTG anti-proliferation factor 3)
- ARID5B (AT-rich interaction domain 5B)
- CHIC2 (cysteine rich hydrophobic domain 2)
- NMT1 (N-myristoyltransferase 1)
- AUP1 (AUP1 lipid droplet regulating VLDL assembly factor)
- ATRX (ATRX chromatin remodeler)
- USP14 (ubiquitin specific peptidase 14)
- GATA4 (GATA binding protein 4)
- PLEKHM1 (pleckstrin homology and RUN domain containing M1)
- CFLAR (CASP8 and FADD like apoptosis regulator)
- CALM1 (calmodulin 1)
- ESRRA (estrogen related receptor alpha)
- ACAD10 (acyl-CoA dehydrogenase family member 10)
- BNC2 (basonuclin zinc finger protein 2)
- ZNF586 (zinc finger protein 586)
